# CPC013 HEPG2 6H-BRD-K03122949-10.0

Organism: Homo sapiens
Source: Enrichr library LINCS L1000 Chem Pert
Set type: genes differentially expressed after treatment with a drug or compound
Resource: https://clue.io/

Up-regulated or higher (74):
- SLC5A6 (solute carrier family 5 member 6)
- WNT7A (Wnt family member 7A)
- CRB1 (crumbs cell polarity complex component 1)
- ASAP3 (ArfGAP with SH3 domain, ankyrin repeat and PH domain 3)
- SOX11 (SRY-box transcription factor 11)
- APAF1 (apoptotic peptidase activating factor 1)
- CCL5 (C-C motif chemokine ligand 5)
- ABCA1 (ATP binding cassette subfamily A member 1)
- MOK (MOK protein kinase)
- C11orf71 (chromosome 11 open reading frame 71)
- INHBE (inhibin subunit beta E)
- HNF4G (hepatocyte nuclear factor 4 gamma)
- ALDH3A1 (aldehyde dehydrogenase 3 family member A1)
- NOSIP (nitric oxide synthase interacting protein)
- IL1RN (interleukin 1 receptor antagonist)
- ARHGAP25 (Rho GTPase activating protein 25)
- CAPN10 (calpain 10)
- ACO2 (aconitase 2)
- KIF5C (kinesin family member 5C)
- TCF12 (transcription factor 12)
- SMNDC1 (survival motor neuron domain containing 1)
- EIF3G (eukaryotic translation initiation factor 3 subunit G)
- ACSBG1 (acyl-CoA synthetase bubblegum family member 1)
- CREB1 (cAMP responsive element binding protein 1)
- FGF5 (fibroblast growth factor 5)
- ZNF783 (zinc finger protein 783)
- CDC40 (cell division cycle 40)
- ADAMTS7 (ADAM metallopeptidase with thrombospondin type 1 motif 7)
- WSB2 (WD repeat and SOCS box containing 2)
- CALU (calumenin)
- BCLAF1 (BCL2 associated transcription factor 1)
- ZNHIT2 (zinc finger HIT-type containing 2)
- RAC2 (Rac family small GTPase 2)
- GAPDH (glyceraldehyde-3-phosphate dehydrogenase)
- STMN1 (stathmin 1)
- HNRNPH2 (heterogeneous nuclear ribonucleoprotein H2)
- NUSAP1 (nucleolar and spindle associated protein 1)
- DHRS7 (dehydrogenase/reductase 7)
- CARMIL1 (capping protein regulator and myosin 1 linker 1)
- ARHGEF16 (Rho guanine nucleotide exchange factor 16)
- COPS8 (COP9 signalosome subunit 8)
- URI1 (URI1 prefoldin like chaperone)
- DKK3 (dickkopf Wnt signaling pathway inhibitor 3)
- BNC2 (basonuclin zinc finger protein 2)
- ATP2B1 (ATPase plasma membrane Ca2+ transporting 1)
- AK2 (adenylate kinase 2)
- REEP5 (receptor accessory protein 5)
- IKBKB (inhibitor of nuclear factor kappa B kinase subunit beta)
- C1orf35 (chromosome 1 open reading frame 35)
- FAM149B1 (family with sequence similarity 149 member B1)
- ASRGL1 (asparaginase and isoaspartyl peptidase 1)
- CSNK2A1 (casein kinase 2 alpha 1)
- ADH5 (alcohol dehydrogenase 5 (class III), chi polypeptide)
- AOX1 (aldehyde oxidase 1)
- PRCP (prolylcarboxypeptidase)
- DHRS12 (dehydrogenase/reductase 12)
- CA4 (carbonic anhydrase 4)
- LAP3 (leucine aminopeptidase 3)
- KIF15 (kinesin family member 15)
- PDE4DIP (phosphodiesterase 4D interacting protein)
- CCDC59 (coiled-coil domain containing 59)
- DDR2 (discoidin domain receptor tyrosine kinase 2)
- EHMT1 (euchromatic histone lysine methyltransferase 1)
- VAPB (VAMP associated protein B and C)
- CLCA2 (chloride channel accessory 2)
- HDAC6 (histone deacetylase 6)
- BCL7A (BAF chromatin remodeling complex subunit BCL7A)
- DPM2 (dolichyl-phosphate mannosyltransferase subunit 2, regulatory)
- UTP14A (UTP14A small subunit processome component)
- COQ8A (coenzyme Q8A)
- SH3BP5 (SH3 domain binding protein 5)
- C5 (complement C5)
- ADRA2A (adrenoceptor alpha 2A)
- DUSP5 (dual specificity phosphatase 5)

Down-regulated or lower (57):
ABR, ACKR2, ADD3, ANK2, AP3S2, APAF1, ARL1, CA12, CALD1, CARS2, CASP10, CDC16, CDC23, CLCNKB, COPS7B, CTNNA1, CYP2E1, DAXX, DECR2, DKFZP434A062, DOCK6, DPM3, DRD2, DSG2, EGFR,
EHD1, EML3, FAT1, GBE1, GZMK, HROB, HSPH1, IDH3A, IL13RA1, KAT7, KHDRBS3, KRT84, L1CAM, MARS1, MBD3, MCOLN1, MEAK7, MELK, OXCT1, P2RY14, P2RY2, PRDX6, PRPF18, PRUNE1, PRY,
QKI, RBCK1, RPN1, SNHG20, TBC1D15, TIMM17B, VCP
